# BRD-K47635719_Dexamethasone acetate_HCC515_24.0_h_10.0_um

Organism: Homo sapiens
Source: Harmonizome dataset LINCS L1000 CMAP Signatures of Differentially Expressed Genes for Small Molecules
Set type: small molecule perturbation
Association: gene-small molecule associations by differential expression of gene following small molecule perturbation
Measurement: gene expression by L1000 assay

Increased expression (103):
- S100A8 (S100 calcium binding protein A8)
- CHST15 (carbohydrate sulfotransferase 15)
- TSC22D3 (TSC22 domain family member 3)
- APBB2 (amyloid beta precursor protein binding family B member 2)
- GADD45B (growth arrest and DNA damage inducible beta)
- PRTN3 (proteinase 3)
- SCUBE2 (signal peptide, CUB domain and EGF like domain containing 2)
- CYB5A (cytochrome b5 type A)
- KLF9 (KLF transcription factor 9)
- MS4A3 (membrane spanning 4-domains A3)
- ALDOB (aldolase, fructose-bisphosphate B)
- MSRA (methionine sulfoxide reductase A)
- RNASE2 (ribonuclease A family member 2)
- HSD11B2 (hydroxysteroid 11-beta dehydrogenase 2)
- GPD1L (glycerol-3-phosphate dehydrogenase 1 like)
- ADCY9 (adenylate cyclase 9)
- H2BC5 (H2B clustered histone 5)
- BBOX1 (gamma-butyrobetaine hydroxylase 1)
- JCHAIN (joining chain of multimeric IgA and IgM)
- ZNF586 (zinc finger protein 586)
- SERPINA1 (serpin family A member 1)
- IGKC (immunoglobulin kappa constant)
- NFKBIA (NFKB inhibitor alpha)
- PRR15L (proline rich 15 like)
- NEBL (nebulette)
- TACSTD2 (tumor associated calcium signal transducer 2)
- GUSBP11 (GUSB pseudogene 11)
- SCNN1A (sodium channel epithelial 1 subunit alpha)
- COL3A1 (collagen type III alpha 1 chain)
- PDE4B (phosphodiesterase 4B)
- MT1M (metallothionein 1M)
- S100A12 (S100 calcium binding protein A12)
- ELANE (elastase, neutrophil expressed)
- IGL (immunoglobulin lambda locus)
- IGLL3P (immunoglobulin lambda like polypeptide 3, pseudogene)
- PLA2G4A (phospholipase A2 group IVA)
- KCNJ16 (potassium inwardly rectifying channel subfamily J member 16)
- TCF7L2 (transcription factor 7 like 2)
- SCN3A (sodium voltage-gated channel alpha subunit 3)
- ASS1 (argininosuccinate synthase 1)
- CTBP2 (C-terminal binding protein 2)
- SLC5A6 (solute carrier family 5 member 6)
- KL (klotho)
- POU2AF1 (POU class 2 homeobox associating factor 1)
- MUC1 (mucin 1, cell surface associated)
- TPD52 (tumor protein D52)
- TBC1D9 (TBC1 domain family member 9)
- ORM1 (orosomucoid 1)
- MXI1 (MAX interactor 1, dimerization protein)
- CITED2 (Cbp/p300 interacting transactivator with ED-rich tail 2)
- SULF1 (sulfatase 1)
- FPR1 (formyl peptide receptor 1)
- NEAT1 (nuclear paraspeckle assembly transcript 1)
- CEBPD (CCAAT enhancer binding protein delta)
- IGKV4-1 (immunoglobulin kappa variable 4-1)
- MAOA (monoamine oxidase A)
- CFB (complement factor B)
- CDV3 (CDV3 homolog)
- MT1F (metallothionein 1F)
- RAB25 (RAB25, member RAS oncogene family)
- BIRC3 (baculoviral IAP repeat containing 3)
- TBXA2R (thromboxane A2 receptor)
- GSTA1 (glutathione S-transferase alpha 1)
- OLFM4 (olfactomedin 4)
- COBLL1 (cordon-bleu WH2 repeat protein like 1)
- PDZK1IP1 (PDZK1 interacting protein 1)
- VNN1 (vanin 1)
- SLCO4A1 (solute carrier organic anion transporter family member 4A1)
- MPO (myeloperoxidase)
- 1060P11.3
- TMEM176B (transmembrane protein 176B)
- FKBP5 (FKBP prolyl isomerase 5)
- SOD2 (superoxide dismutase 2)
- MMP7 (matrix metallopeptidase 7)
- GLUL (glutamate-ammonia ligase)
- IVNS1ABP (influenza virus NS1A binding protein)
- CA2 (carbonic anhydrase 2)
- ASPN (asporin)
- EZR (ezrin)
- LTF (lactotransferrin)
- FGFR2 (fibroblast growth factor receptor 2)
- CTSK (cathepsin K)
- DEPP1 (DEPP autophagy regulator 1)
- ZFP36 (ZFP36 zinc finger CCCH-type)
- PER1 (period circadian regulator 1)
- MYO1B (myosin IB)
- CES2 (carboxylesterase 2)
- IGHM (immunoglobulin heavy constant mu)
- HBB (hemoglobin subunit beta)
- RGCC (regulator of cell cycle)
- ZBTB16 (zinc finger and BTB domain containing 16)
- TNIP1 (TNFAIP3 interacting protein 1)
- SLC39A14 (solute carrier family 39 member 14)
- SLC1A1 (solute carrier family 1 member 1)
- CYP4B1 (cytochrome P450 family 4 subfamily B member 1)
- MGAM (maltase-glucoamylase)
- SGK1 (serum/glucocorticoid regulated kinase 1)
- PIP5K1B (phosphatidylinositol-4-phosphate 5-kinase type 1 beta)
- PRG2 (proteoglycan 2, pro eosinophil major basic protein)
- SIK1 (salt inducible kinase 1)
- SLPI (secretory leukocyte peptidase inhibitor)
- MME (membrane metalloendopeptidase)
- S100A9 (S100 calcium binding protein A9)

Decreased expression (117):
- FLRT2 (fibronectin leucine rich transmembrane protein 2)
- H1-0 (H1.0 linker histone)
- TFF3 (trefoil factor 3)
- HES1 (hes family bHLH transcription factor 1)
- ALDH3A1 (aldehyde dehydrogenase 3 family member A1)
- AKR1B10 (aldo-keto reductase family 1 member B10)
- NUSAP1 (nucleolar and spindle associated protein 1)
- FADS2 (fatty acid desaturase 2)
- PLK1 (polo like kinase 1)
- EXOSC4 (exosome component 4)
- IGFBP3 (insulin like growth factor binding protein 3)
- DKK1 (dickkopf Wnt signaling pathway inhibitor 1)
- CX3CR1 (C-X3-C motif chemokine receptor 1)
- TGFBI (transforming growth factor beta induced)
- KIF14 (kinesin family member 14)
- RPL38 (ribosomal protein L38)
- PTN (pleiotrophin)
- IGF1R (insulin like growth factor 1 receptor)
- PDLIM4 (PDZ and LIM domain 4)
- GAS7 (growth arrest specific 7)
- BEX3 (brain expressed X-linked 3)
- CCL2 (C-C motif chemokine ligand 2)
- FHL2 (four and a half LIM domains 2)
- RPL37A (ribosomal protein L37a)
- AGR2 (anterior gradient 2, protein disulphide isomerase family member)
- LEF1 (lymphoid enhancer binding factor 1)
- NTS (neurotensin)
- SLC20A1 (solute carrier family 20 member 1)
- TUBB2A (tubulin beta 2A class IIa)
- SC5D (sterol-C5-desaturase)
- ALDH1A1 (aldehyde dehydrogenase 1 family member A1)
- NR1D2 (nuclear receptor subfamily 1 group D member 2)
- WSB2 (WD repeat and SOCS box containing 2)
- ARL4C (ARF like GTPase 4C)
- MTF2 (metal response element binding transcription factor 2)
- RBP1 (retinol binding protein 1)
- AKR1C2 (aldo-keto reductase family 1 member C2)
- TCF4 (transcription factor 4)
- SPDEF (SAM pointed domain containing ETS transcription factor)
- EPHB2 (EPH receptor B2)
- MARCKS (myristoylated alanine rich protein kinase C substrate)
- PLAU (plasminogen activator, urokinase)
- SYNJ2 (synaptojanin 2)
- SLC7A11 (solute carrier family 7 member 11)
- DUSP4 (dual specificity phosphatase 4)
- GPATCH8 (G-patch domain containing 8)
- TXNDC9 (thioredoxin domain containing 9)
- DTL (denticleless E3 ubiquitin protein ligase adapter)
- CADM1 (cell adhesion molecule 1)
- WNT5A (Wnt family member 5A)
- GPX1 (glutathione peroxidase 1)
- GLIPR1 (GLI pathogenesis related 1)
- CDKN3 (cyclin dependent kinase inhibitor 3)
- IGF1 (insulin like growth factor 1)
- SMAD3 (SMAD family member 3)
- CLEC2B (C-type lectin domain family 2 member B)
- MDK (midkine)
- UBE2S (ubiquitin conjugating enzyme E2 S)
- MLLT11 (MLLT11 transcription factor 7 cofactor)
- FOSL1 (FOS like 1, AP-1 transcription factor subunit)
- SFRP1 (secreted frizzled related protein 1)
- ETV5 (ETS variant transcription factor 5)
- ASF1B (anti-silencing function 1B histone chaperone)
- RAMP1 (receptor activity modifying protein 1)
- AKR1C1 (aldo-keto reductase family 1 member C1)
- TPM1 (tropomyosin 1)
- KIF2C (kinesin family member 2C)
- NPY (neuropeptide Y)
- THBS4 (thrombospondin 4)
- CDH2 (cadherin 2)
- LYPD1 (LY6/PLAUR domain containing 1)
- GSTA4 (glutathione S-transferase alpha 4)
- FZD7 (frizzled class receptor 7)
- WIF1 (Wnt inhibitory factor 1)
- TGM2 (transglutaminase 2)
- SPAG16 (sperm associated antigen 16)
- IER3 (immediate early response 3)
- TCEAL9 (transcription elongation factor A like 9)
- CXCL8 (C-X-C motif chemokine ligand 8)
- AXL (AXL receptor tyrosine kinase)
- TNC (tenascin C)
- DKK3 (dickkopf Wnt signaling pathway inhibitor 3)
- ENPP1 (ectonucleotide pyrophosphatase/phosphodiesterase 1)
- APOBEC3B (apolipoprotein B mRNA editing enzyme catalytic subunit 3B)
- SCD (stearoyl-CoA desaturase)
- PMEPA1 (prostate transmembrane protein, androgen induced 1)
- COL4A1 (collagen type IV alpha 1 chain)
- CST3 (cystatin C)
- DDB2 (damage specific DNA binding protein 2)
- PRDX2 (peroxiredoxin 2)
- FADS1 (fatty acid desaturase 1)
- UPK1B (uroplakin 1B)
- IFT25 (intraflagellar transport 25)
- RDH11 (retinol dehydrogenase 11)
- AP1S2 (adaptor related protein complex 1 subunit sigma 2)
- COL9A3 (collagen type IX alpha 3 chain)
- COL4A2 (collagen type IV alpha 2 chain)
- HMMR (hyaluronan mediated motility receptor)
- DCBLD2 (discoidin, CUB and LCCL domain containing 2)
- MAP1B (microtubule associated protein 1B)
- CD99 (CD99 molecule (Xg blood group))
- GPX3 (glutathione peroxidase 3)
- SGCB (sarcoglycan beta)
- PDGFA (platelet derived growth factor subunit A)
- LPAR1 (lysophosphatidic acid receptor 1)
- FOLR1 (folate receptor alpha)
- CKS2 (CDC28 protein kinase regulatory subunit 2)
- ADAM28 (ADAM metallopeptidase domain 28)
- CTNNAL1 (catenin alpha like 1)
- S100A6 (S100 calcium binding protein A6)
- HPGD (15-hydroxyprostaglandin dehydrogenase)
- SCG5 (secretogranin V)
- AURKA (aurora kinase A)
- TUBB3 (tubulin beta 3 class III)
- GSTP1 (glutathione S-transferase pi 1)
- MMD (monocyte to macrophage differentiation associated)
- SERPINE2 (serpin family E member 2)
